Organism: Rattus norvegicus
Source: Enrichr library DrugMatrix
Set type: genes differentially expressed in rat or human cells and tissues after a compound
Resource: https://ntp.niehs.nih.gov/drugmatrix/

Up-regulated or higher (332):
Hal, Tm9sf2, Slco1a1, Bola1, RGD1564906, Atp6v0b, Itih4, Psmc5, Dcxr, C5l1, Secisbp2l, Apcs, Abat, Snrnp25, Wbp1l, Manf, Kmo, Plk2, Psmc1, Pgam1, Bnip3l, Btf3, SULT1C1, Rnf5, Rbp1,
Psme4, Pcyt2, Rnh1, Selenop, Trap1, Stac3, Tfrc, Ca5a, Lrp11, Mccc1, Erlin1, Amacr, Pdpk1, Polr2i, Rarres2, Polr2g, Cbr4, Tcp1, Znrf1, Mal2, Thada, Akr1d1, Ggcx, Ttc1, Nfe2l2,
Uxt, Rps10, Atp2b1, Timm23, Slc25a20, Hsd17b2, Cdo1, RGD1565157, Hacd2, Dpys, Hmgcr, Pdlim1, Npm1, Acsl4, Pdia4, Rdh16, Arl6ip5, Fam98a, Vdac2, Plg, Rcl1, Psme1, Usp3, Gemin6, Cdc42,
Rpl21, Pfkfb1, Eef1b2, Slc2a2, Sar1b, Gstm1, Gsta3, Hexa, Aif1, Yipf1, Parl, Minpp1, Fkbp11, Cldn3, Suclg1, Usp2, Rack1, Mbl1, Ppp1ca, Mtarc1, Nr1i2, Glul, Psmd11, Ebp, Pfdn5, Gys2,
Upb1, Pnp, Cox7a2l, Eif5, Pcsk6, Mcee, Dram2, Nedd8, Vps29, Bri3, Fcgrt, Stt3b, Kiaa1191, Mogs, Idi1, Pacc1, Ppp1cc, Ube2r2, Slc17a5, Slc37a4, Dst, C9, Bet1, Spcs3, Osbpl9,
Atp1b1, Sod1, Msrb1, Acadm, Enpp1, Sub1, Clec4f, Sult1e1, Tmbim6, Csad, Fhip2a, Spp2, Canx, Ube2z, Pfdn1, Sult1b1, P4ha2, Nr0b2, Gbe1, S100a16, Enpp2, Dnpep, Ccl6, Sult2a1, Dsp,
Ndufb8, Atp6v1c1, Psma5, Rpl12, Lamp1, C18h18orf32, Tm4sf4, Serp1, Ca3, Triobp, Tmem183a, Mrps23, Rpp14, Rraga, Naxd, Cd1d1, Sccpdh, Manba, Nipsnap1, Tyrobp, Gjb1, Psma6, Tubb4b, Tmem256, Gc,
Hspa13, Pip4p1, Cox14, Tns1, Scp2, Babam2, Calm2, Atp5pb, Nherf1, Polg2, C4bpa, Ctss, Psmd6, Fah, Chmp5, Ndufb11, Cnppd1, Cp, Prkd3, Farsb, Sec22b, Ltn1, Pole4, Zfyve21, Psmg1,
Anapc11, Akr1c14, Serpina10, Mrps7, Itpa, Hspa8, Hibadh, Stk38, Nit2, Rheb, Ciapin1, Fmo3, Ftcd, Ptgr1, Hao2, Degs1, Urah, Prdx4, Kansl2, Ahcy, Unc50, Cpq, Creg1, Alad, Tmed2,
Alb, Acox1, Tram1, Pttg1ip, Nubp1, Sdhb, Dnajc12, Slc10a1, Inmt, Gck, Ugt2b15, Swi5, Slc40a1, Sdf2l1, Gadd45gip1, Cth, Nudt21, Ube2l6, Hsd3b7, Retreg1, Cyp51, Rps6, Tbca, Tmem14c, Sds,
Cideb, Pgcka1, Rpl23, Eif3g, Yipf5, Csde1, Pkdcc, Otc, Atp5po, Nae1, Mgst1, Naxe, Rab5if, Carhsp1, Hsd17b6, Tmem50a, Cxxc5, Hspa5, Mpst, Kynu, Orm1, Crym, Glyatl2, Tmt1a, Cyp2c22,
Rab29, Nit1, Gnmt, Timm8a1, Pgrmc1, Larp7, Phb2, Adprs, Lamtor1, C4bpb, Cd302, Rpl6, Apoa1, Grhpr, Fh, Eif2s1, Laptm4b, Serpina3c, Kansl1l, Mtarc2, Cd63, Coa5, Hnrnpf, Adh1c, Apoe,
Cmbl, Kdelr2, Gnpnat1, Pbld1, Mtch2, Mrpl17, Rps11, Kat2b, Ces1c, Bzw1, Zfand6, Fgb, Pdia3, HSD3B, Prodh2, Klkb1, Srsf5, Ppm1b, F5, Hoga1, Ctsc, Abcc2, Atp5mc3, Hbp1, Grpel1,
Apoa2, Mrpl28, Tmem126a, Pdk2, Fmo1, Mrpl16

Down-regulated or lower (268):
Slc22a1, Glod5, C3, Acox2, CES5, Abcb11, Ybx1, Rps17, Vkorc1, Gamt, Ifrd1, Pck1, Hp, Rbm25l1, Retsat, Acp2, Ddx6, Zfp36, Inhbe, Tpt1, Shmt2, Cyp2e1, Slc19a2, Fabp1, Acss2,
Pnrc1, Ndufb10, Wdr83os, Rdh7, Zfp36l1, Nop53, Psmb3, Cops6, Rps8, Pigr, Nme3, Atp5mc2, Amfr, Adss2, Fth1, Depp1, LOC100910973, Fasn, Cd74, Usp5, Crat, Dhtkd1, Cyp8b1, Pklr, Sparc,
Hacl1, Slc25a25, Isca2, Abcc6, Ldha, Rbm8a, Uqcrh, Mrps33, Pxmp2, Atp5mc1, Hpn, Tacr1, Aifm1, Mdh2, Stap2, Aox1, Rpsa, Pemt, Dpyd, Slc25a30, Mpc1, Fbxw5, Hmga2, Khk, Dmac1,
Mif, Kmt2b, Ddc, Azgp1, Adora3, Crot, Ephx2, Cebpa, Nr1h4, Map4k3, Serpina3m, Kcna2, Gclc, Rnase4, Serping1, Fads1, Fetub, F10, Sult1a1, Cyb5a, Insig2, Smad5, As3mt, Ndufa5, G0s2,
Popdc2, Vtn, Lcat, Ibsp, Acly, Acat1, Prph, Fabp7, Tmed9, Sert1, Cpn1, Cyp1a2, Cxcl12, G6pc1, Lsr, Ndufs2, Furin, Rida, Banf1, Acads, Slc22a18, Pgrmc2, Nlgn2, Ephx1, Slco2b1,
Reep6, Micos10, Pon2, Cyp2a2, Ethe1, Tmem205, Apoc1, Clpx, Ppp1r3c, Baat, Cyp4f6, Hhex, Gabarap, Nptxr, Apoa5, Slc27a2, Clta, Tst, Atp5mf, Stbd1, Mrpl41, Gk, Cyp2c6, Cops9, Gmppa,
LOC120102456, Tsku, Proc, Enpp3, Cyp7a1, Esd, Adra2b, Clu, Rpl10, Cyp2c11, Akr1a1, Sigmar1, Asgr2, Ehhadh, Comt, Pts, Lhfpl3, Wfdc2, Hspe1, Cycs, Adtrp, Acad8, Hsd17b10, Akap4, Haao,
Dhrs1, Slpi, Nme2, Pecr, Txn1, Fbxo9, Serpind1, Tnfsf12, Ninj1, Lipc, Cpb2, Sumo3, Xirp1, Tat, Ece1, Anp32a, Rpl39, Decr1, Myh9, Arg1, Dnajc3, Uqcrc2, Plpp3, Nrep, Tmem176a,
Sdhd, Rpl29, Vps51, Stard10, Asic3, Higd2a, Hrg, Aldh3a2, Churc1, Msmo1, Ltap1, Chst10, Ndufv2, Kank1, Nr1h3, Aadat, Etfb, Cisd1, Oaf, Rpl35a, Sdc2, Mfsd2a, Chpt1, Myd88, Dapk1,
Pabir1, Acaa2, Hadhb, Ldhal1, Shfl, Gdi2, Atp5f1c, Eci3, St3gal6, Cyp3a18, Ghdc, Lrp1, Bsg, Perp, Auh, Mag, Mrps5, Nr3c1, Mrfap1, Cdc50a, Rpl10a, Agxt2, H1f0, Stmp1, Dhrs3,
Nnt, Rps15, Serpina3n, C13h1orf115, Arf5, Cox7b, Gsta2, Wsb2, Smpdl3a, Ctsh, Ugp2, Lgals8, Ndufa3, Rrbp1, Wbp2, Pon1, Macrod1, Cyp2f4

Gene list: Tamoxifen-2.5 mg/kg in Corn Oil-Rat-Liver-0.25d
